Set: CPC007 PC3 6H-BRD-K05326558-10.0
Species: Homo sapiens
Database: Enrichr library LINCS L1000 Chem Pert
Set type: genes differentially expressed after treatment with a drug or compound
Resource: https://clue.io/

Up-regulated or higher (19):
IVD, TBC1D1, ZNF232, NR4A3, FBXO9, HMBS, ZNHIT2, ITGB1BP2, RBPJ, SLC27A3, HUNK, ZNF783, APOE, NPAS2, ZNHIT6, TAF6, ZNF79, GJB3, HUS1

Down-regulated or lower (15):
ADGRE5 AIMP2 ARHGAP28 ASIC2 BBS4 CACNA1I CCND3 CLEC1B CNOT6 DCT DSN1 GPAA1 HNRNPH2 INTS3 RNPS1
